# Evollutionally Dynamic L1 Regulation GSE58323 1

Organism: Mus musculus
Source: Enrichr library RNAseq Automatic GEO Signatures Mouse
Set type: genes differentially expressed between conditions of a GEO RNA-seq study

Up-regulated or higher (250):
Dusp6, Mmp17, Rnf187, Praf2, Supt4a, St6gal2, Zfp280c, Ccni, Zfp800, Il1rap, Map3k5, Gfpt1, Sulf1, Tmem147, Yif1a, Gm8126, Morc4, Mrpl35, Upp1, Psma1, Hmces, Snrpb, Zfp282, Ptpn13, Sqle,
Atp1a1, Gemin5, Slc7a7, Plekha3, Ctbp2, Gm10232, Pea15a, Flvcr1, Snx3, Hnf1b, Mtcl3, Tpd52l1, Itga1, Stard4, Nell2, Pgs1, Dek, Myrf, Pcdh17, Gm26965, Htra2, Pole3, Rpl7a-ps2, Cers4, Gm14895,
Prkar1a, Gbx2, Gm16505, Surf4, Gm14405, Tmem101, Ech1, Pcsk9, Zdhhc12, Spata31e3, Gm18393, C9orf72, St8sia5, Efnb2, Olig1, En1, Slc28a1, Rsad2, Cebpa, Haus4, Tmem65, Ca2, Wfs1, Gnai2, Tmem179,
Dok2, Acat2, Gm8203, Sumo3, Tmem184c, Thoc7, Brsk2, 2610318N02Rik, Arrdc4, Zfp640, Ndufa12, Bzw2, H2-Q4, Cdc37, Vsig2, Ube2k, Ccdc85a, Gm8752, Ltb4r2, Zfp998, Mxd4, Bmp4, 1810055G02Rik, Slc2a1, Gm6871,
Rangap1, Rhbdf1, Tmem167, Tmem229a, St8sia4, Fkbp14, Gm2810, Smpd1, Arl1, Gm7334, Adgrl2, Ctdsp2-ps, Rpl39l, Gpalpp1, Fads2, Mafb, Gm13147, Gucy1b1, Hoxd8, Snai3, Vwa3b, Bpnt1, Calu, Riok3, Crlf1,
Syngr2, Gm20937, Sec11a, Taf7l2, GM20425, Nudt3, Scg3, Ube2dnl1, Pllp, Gm14288, Pdxk, Hs3st1, Itm2a, Prc1, F2rl1, Cdkn2a, Ssr3, Pdzrn3, Pin4-ps, Napg, Dnajc3, Akr1e1, Cbx6, Bmper, Gm28661,
Eci2, Bpgm, Golph3l, Cyp26a1, Gas2l1, Ankrd34b, Cdc20, Gm20458, Tmod3, Wac, Pom121, Zc3hav1l, Sdf2l1, Ahcyl, Slc7a5, Lxn, Tk1, Canx, Dctd, Sel1l, Cetn2, Unc93a2, Hoxd1, Hsbp1, Smco4,
Dnmt3b, Rer1, Gpd1l, Chpf, Gm7895, Lss, Mcts2, Sf3b5, Gm10323, Esyt1, Cox7a2, Tlk2, Ankib1, Ddah1, Itgb1, Vamp7, Ptma, Rigi, Gk5, Chmp3, Gale, Reep6, Plk1, Chga, Hyou1,
Gm5940, Rnaset2b, Bak1, Nsun3, Cyp2b23, Dok4, Kansl2-ps, CR974586.6, Ptger2, Hoxd9, Ung, Otop1, Slc35f4, Gm2541, Pcdh8, Folh1, Borcs8, Cdk2ap1, Tacstd2, Rnaseh2c, Mrps34, Egflam, Tnpo1, Gm10052, Gm13414,
Celf1, Inpp5a, Csta2, H3f3b, Cubn, Sanbr, Cyb5b, Prps1, Slc29a4, Unc93a, Gspt1, Dis3l, Rpn2, Myo1c, Tbx20, Esam, Eps8, Gna14, Jag1, Utf1, Spout1, Cnppd1, Lratd1, Glrx, Foxd3

Down-regulated or lower (250):
Slc47a2, Chrng, Trim69, Pacsin1, Prx, Anxa11, Gpr162, Acap1, Ctss, Crip3, Epb41l1, Gabrd, Npl, Crym, Etl4, Haao, Zfp101, Gm8226, Atp7a, Psd2, BC022960, S100a13, Cfap144, Atp8b5, Rnf223,
Vmn1r-ps151, Rps6ka3, Rab44, Scpep1, Krt14, Tlr1, Col11a2, Aqp3, Smc1b, Ttll6, Mmel1, Sox6, Alms1-ps1, Tgm4, Gstt1, Bdkrb2, Mroh3, Fam81a, Cd177, Card14, Cds1, Fat2, Hook2, Gm9974, Fer1l4,
Cilp, Zdhhc1, Atp2a1, Adgrf5, RP23-9C19.1, Dnhd1, Gm5256, Bpifb5, Tns1, Pyroxd2, Nacc2, Hsf3, Ly6g6f, Col9a2, Usp32, Klf8, Gm6344, Rho, Pecam1, Cspg5, Dhx40, Eps15, Kctd19, Vmn2r1, Fam78b,
Snx30, Tpo, Scube3, Zfyve28, Plxdc1, Matn2, Dmc1, Vat1, Lrcol1, Slc16a8, Gm8750, Map4, Degs1l, Usp9x, Ttll3, Slfn10, Asprv1, Nacad, Srcin1, Shc2, Fbln7, Slc13a2, Ttc3, Tex14, Gm43064,
GM29106, Spata31d1b, Gm18588, Spata17, Ccdc150, Gckr, Pou2f2, Klf2, Tob1, Acad10, Tmprss7, Gm35549, Fam3b, Avpr2, B2m, Fbxw10, Zbtb7c, Afap1l2, Colec11, Dtna, Cacna1f, Dguok, Prlr, Duxbl1, Bend6,
Rev3l, Gm13302, Treml2, Birc7, Clps, Cfl2, Pepf, Cyp11a1, Potefam3a, Lonrf2, Lhfpl7, Tcp10b, Snhg11, Crybg2, Cxcl16, Potefam3b, Gm28539, Ca15, Dcaf6, Patl2, Kcnt2, Sv2c, Best2, Pla1a, Syt2,
Csf3r, Tarm1, Lrrc15, Rnasel, Inpp5j, Kif28, Skap1, Zmym3, Adgrf3, Ttll9, Tnrc6a, Cxcr4, Lrrc34, Slc3a1, Flg, Zfp819, Myh11, Rasal2, Sfi1, Cyp2f2, Cyp2t4, Slco4c1, Foxn4, Gm34248, Slc26a8,
Gm6185, Syap1, P2rx3, Gm3650, Coq2, Oxtr, Cep170, Piwil4, 1700001J03Rik, Adgrg5, Atp11a, Lamp2, Rnf213, Mfsd2b, Ei24, Gnpda1, Ebf4, Rhbdl2, Asb17, Abca1, Gm13547, Myo1a, Col13a1, Zp2, Fbxo27,
Slc44a1, Rabgap1l, Ephx1, Trpm6, Nabp1, Tnrc6c, Hif1an, Megf11, Etnk1, Nlrp5, Nipsnap2, Fgfr3, Nnmt, Spmip11, Gm13461, Eps8l2, Trpv4, Spag16, Sord, Zmynd15, Tnfrsf13c, Mapt, Serpinb6a, Styxl1, Cntln,
Ano2, Tcl1b2, Myom1, Mybpc3, Ckb, Fbxo10, Adgrf2, Spocd1, Rufy4, Got1l1, Stum, Dusp15, Gm5859, Erich3, Gm44921, Mroh4, Exoc1, Fhod3, Npm2, Slc4a1, Ankrd45, Mroh7, Fam13c, Slc23a1, Nmnat3

Study: GSE58323
